# Il-19 Negative Positive Macrophages GSE94939 1

Organism: Mus musculus
Source: Enrichr library RNAseq Automatic GEO Signatures Mouse
Set type: genes differentially expressed between conditions of a GEO RNA-seq study

Up-regulated or higher (250):
A630073D07Rik, Gm14735, Dqx1, GM10040, Amt, Hcrt, RP23-417L14.6, A930033H14Rik, Setd1b, Gsdma, Ino80d, AC132444.6, Zfp516, Znrf1, Bach1, Ash1l, Sugp2, IL1F9, Ciz1, Mlxip, Gm7162, Dmp1, Gm2310, Tmem72, Gm13722,
Spaca6, Stk35, Phc3, Yod1, P2rx7, Gm45105, Ccdc30, Gm42718, Fbf1, Sh3gl1, Gga3, Gal3st3, Kmt2c, Chd7, Gm44578, Urah, GM21833, Crtc3, Rbm47, Gm11879, Abcc10, Tmcc1, Gm37515, Szt2, Tnrc6c,
Safb2, Snhg11, GM17555, Kdm7a, Ccdc63, Klhdc7a, Rpl27rt, Gm6211, Gm17131, Ksr2, Dsg1b, Reg2, Stk10, A330044P14RIK, Gm43960, Clrn1, Slc22a19, Mid1, Gm20521, Mfap3l, Zfp697, Kmt2a, Fcrlb, Prokr1, H2-Q10,
Nnat, Leng8, Cntn1, Gm42669, Micall2, Uba1y, Gm11960, Tnrc6a, Fcmr, GM21897, Tmem87b, Ly6m, Fan1, Rev3l, Cpeb2, Plekhn1, Gm43498, Or51ab3, Gpr35, Gm9742, Pla2g6, Nscme3l, Acvr1b, Phf1, GM21750,
Clk2, G430049J08Rik, Insrr, Usp54, Taf4, Peak1, Zbtb20, Crtc1, Gm44984, Zswim6, Rreb1, Gm37102, Zfp703, Grhl3, Ccdc157, Glis3, Kctd19, Zswim8, Rnf183, Pdzd2, GM17615, GM21962, Nopchap1, Gm12424, Gm2011,
Cfap45, 4933427I04Rik, 2610005L07Rik, Mrgprc2-ps, Il36a, A830018L16Rik, Mroh1, Rhbdf2, Eif1ad19, 4930518I15Rik, Fbxl20, Dnah7b, Ghrl, Fbl-ps2, Bicd1, Mapk7, Rabgap1l, Gm42878, Gm20589, Cry2, Catsperg1, Sptbn4, Unc5d, Gm14654, Pla2g5,
Mzf1, Csdc2, Nol4, Gm18186, Gdpd5, Vmn1r58, Plcxd1, Ppp4r1l-ps, Crebbp, Cpne5, Ccdc167, Zfp488, Exph5, Gm38356, Gm6480, Gm43540, Alg12, Oas1h, Gm3755, Usp29, Pgap1, Gm17132, Slc2a4rg-ps, Spred3, Xrcc3,
Grk1, Plcb3, Gm42785, Gm20637, Brd4, Il17c, BC106179, GM9864, Gm10521, Fbrs, Casz1, Zdhhc1, Gigyf1, Pde6b, Brca2, Arhgef12, Gm42927, Gm12879, Hsd3b2, Tle3, Ssh2, Ap1s3, Kmt2d, Brwd1, Gm42857,
Slco6c1, Celf3, Cntd1, Dst, Rnf111, Slc15a1, Tbc1d9, Klf7, Gramd1b, Ankrd66, Bicral, Il19, Sfi1, Rnf169, Nfat5, Cul9, Skint8, Pygm, Mbd6, Rgl2, Fnip2, Syvn1, Dnhd1, Mnt, Zfp618,
Zfp582, Crybg2, Unc5a, Vmn2r55, Gm45038, Fbxw10, Gm17083, Acad9, Gm44715, Csf2ra, Incenp, Reep2, Glyat, Cers4, Dnai7, Atxn7, Tex13b, GM10025, Dnah17, Fgf9, Slc16a5, Cdnf, Cyp2u1, Zfp652, Msh4

Down-regulated or lower (250):
Pxdn Kirrel1 Adgre4 Eif3h Fhl2 Pole4 mt-Nd1 Sema7a Fbxo17 Mmd Lurap1l Cxcl14 Serpinb1a Pdlim1 Sdhb Rpl27a Ddr1 Nphs1 H2az1 Bmper Samd4 Rpl39l Eif2s1 Foxs1 Gm12816
Tead1 Ccdc80 Mrps6 Pard6g Col2a1 Dlg5 Eef1b2 Aif1l Cnn1 Gm10146 Actg2 Bcl2a1d F5 Ccn5 Atxn10 Prrx1 Fn1 Adgra2 Kif26b Ptk7 Col6a1 Dclk1 Cdh2 Eda2r Col4a1
Rpl14 Gsto1 Ly6c1 Plac8 Loxl3 Rps12-ps9 Ptprf Pard3 Amot Ccn4 Gpr141 Mrpl12 Dbn1 Erbb2 Col1a1 Scd1 Memo1 Ttll7 Rpl36a-ps2 Siglecg Adamts12 Sdc2 Cxcl12 Mapk8ip1 Fbn1
Gria3 Eif3e Cx3cl1 Emc2 Mgp Gpx8 Ebf1 Atp5f1c Nrep Myl9 Ret Hddc2 Fzd8 Flnc Lamb1 Tnc Ebf3 Arhgef17 Crispld2 Rpl39 Mrpl3 Adgrf5 Loxl4 Pcdh19 Pdzrn3
Enpp2 Bcl2a1a Pebp1 Ctxnd1 Col6a2 Tspan6 Col5a2 Tagln Sgcd Tyro3 Tnfrsf11b LHFP Bok Tgfb1i1 Podnl1 Smoc1 Dars1 Bcl2a1b Nid1 Neo1 Jph2 Ngf Inhbb Cavin3 Ptprg
Rpsa Lama1 Adora2a Fgf7 Ndufs8 Cox5a Farp1 Slc29a1 Bgn Sytl2 Prss23 Ly6c2 Mpdz Cavin1 Dynlt3 Usp13 Grb14 Ahcy Parvg Prtn3 Gm10275 Plscr2 Hprt1 Acta2 Adgrg3
S100a16 Gm7729 Gm29094 Rplp1 Chil3 Zfp268 Fermt2 Sparc Cst7 Fhdc1 Fbln5 Ccn1 Npm1 Pcdh18 Col1a2 Stk39 Lrrc32 Sardh Fat1 Aqp1 Vgll3 Mterf2 Loxl1 Rcn3 Ryk
Palm Ccnd2 Foxc2 Ptpn14 Id3 Ptma Nnmt Lrig1 Csrp1 Nmnat2 Rpl35 Cdh11 Dkk3 Grb10 Pcdh1 Rps2 Gnao1 Tpm2 Ly6a2 Rpl35rt Cald1 Ehd2 Fhl1 Ccn2 S1pr3
Hmgn1 Dpep1 Lrig3 Acap1 Adcy6 Chchd3 Ncam1 Ddx18 Dok5 Obsl1 Scarf2 Hs6st2 Gnai1 Syde1 Mcam Gli3 Lama5 Ddah1 Gpr176 Csf1 Nbl1 Rgs16 Il1rl1 Serpinh1 Osbpl5
Crip2 Col6a3 Nedd4 Aimp2 Tgfb2 Rflnb Cxcr4 Septin5 Fscn1 Atp5po Shroom1 B3gnt5 Ndufaf5 Zfhx4 Rpl32 Fzd2 Acat1 Rpl36a Gpx1 Atp5mc2 Tra2b Scara3 Grem2 Rpl15 Coxfa4

Study: GSE94939
